ULK-101_NCI-H2347
Homo sapiens, Harmonizome dataset Tahoe Therapeutics Tahoe 100M Perturbation Atlas

ULK-101 perturbation in NCI-H2347 cell line (Tahoe Therapeutics)

Set type: drug perturbation
Association: gene-drug perturbation associations by differential expression of gene following drug perturbation
Measurement: gene expression by RNA-seq

Increased expression (100):
HSPA5 HSP90B1 NPM1 DCBLD2 ABL2 ABTB2 ELL2 ZSWIM6 LAMC2 HIVEP2 PPP1R15A VGLL3 NFKB1 HNRNPA1 HDAC9 INTS6 EEF1A1 SGMS2 NEDD4L ALCAM HSP90AB1 MYO5B ASAP1 AHNAK CANX
DST SERINC5 TUFT1 KIAA1217 SQSTM1 RYBP HSPA8 SPSB1 DAPP1 C3orf52 ANXA1 MYO10 PGBD5 MAST4 UBE2E2 MDM2 DTNA ARIH1 JUN PPP1R13B USP53 OSBPL8 DENND4A PEG10 NABP1
SLC9A1 SPTAN1 BIRC3 ATP2B1 AFF4 CEMIP2 KHDRBS3 TNFRSF10B CRYBG3 GBE1 SMAD3 HMGB2 DNAJC3 USP9X FMNL2 NR1D2 SPTBN1 SLC41A2 SOD2 CRIM1 HBP1 ELOVL7 FNIP1 RPS3A AAMDC
WWC1 IL6ST ANXA5 SPAG9 ZBTB43 SLC4A7 SLC25A26 LHFPL2 IGF2BP2 C6orf62 NIBAN1 NFKBIZ PLK2 ITPKC HNRNPA2B1 STEAP4 ATF3 RPS6KA3 ERN1 ETS1 MAPK8 TMED2 PHACTR4 DSPP JAK1

Decreased expression (100):
- TMSB10 (thymosin beta 10)
- FTL (ferritin light chain)
- PTMA (prothymosin alpha)
- GAPDH (glyceraldehyde-3-phosphate dehydrogenase)
- POTEF (POTE ankyrin domain family member F)
- ACTG1 (actin gamma 1)
- NDRG1 (N-myc downstream regulated 1)
- IFI27 (interferon alpha inducible protein 27)
- FN1 (fibronectin 1)
- RPL35A (ribosomal protein L35a)
- ERO1A (endoplasmic reticulum oxidoreductase 1 alpha)
- S100A6 (S100 calcium binding protein A6)
- LIMCH1 (LIM and calponin homology domains 1)
- ISG15 (ISG15 ubiquitin like modifier)
- LPP (LIM domain containing preferred translocation partner in lipoma)
- EIF1 (eukaryotic translation initiation factor 1)
- IGFBP3 (insulin like growth factor binding protein 3)
- SOX4 (SRY-box transcription factor 4)
- HLA-B (major histocompatibility complex, class I, B)
- CSTB (cystatin B)
- IFITM1 (interferon induced transmembrane protein 1)
- RPLP2 (ribosomal protein lateral stalk subunit P2)
- S100A10 (S100 calcium binding protein A10)
- HSP90AA1 (heat shock protein 90 alpha family class A member 1)
- IFI6 (interferon alpha inducible protein 6)
- RPLP1 (ribosomal protein lateral stalk subunit P1)
- BASP1 (brain abundant membrane attached signal protein 1)
- TPT1 (tumor protein, translationally-controlled 1)
- NPEPPS (aminopeptidase puromycin sensitive)
- RPS6 (ribosomal protein S6)
- RPS19 (ribosomal protein S19)
- RPL8 (ribosomal protein L8)
- MDK (midkine)
- IFITM3 (interferon induced transmembrane protein 3)
- RPL34 (ribosomal protein L34)
- VEGFA (vascular endothelial growth factor A)
- LY6E (lymphocyte antigen 6 family member E)
- HLA-A (major histocompatibility complex, class I, A)
- RBM25 (RNA binding motif protein 25)
- TMSB4X (thymosin beta 4 X-linked)
- RPS23 (ribosomal protein S23)
- GOLGA4 (golgin A4)
- TMEM165 (transmembrane protein 165)
- RPS29 (ribosomal protein S29)
- GNAS (GNAS complex locus)
- ZFP36L1 (ZFP36 like 1 zinc finger CCCH-type)
- ARID4B (AT-rich interaction domain 4B)
- TOP1 (DNA topoisomerase I)
- TPI1 (triosephosphate isomerase 1)
- WSB1 (WD repeat and SOCS box containing 1)
- GPRC5A (G protein-coupled receptor class C group 5 member A)
- NUCKS1 (nuclear casein kinase and cyclin dependent kinase substrate 1)
- FTH1 (ferritin heavy chain 1)
- LMNA (lamin A/C)
- RPL23 (ribosomal protein L23)
- P4HA1 (prolyl 4-hydroxylase subunit alpha 1)
- TSC22D2 (TSC22 domain family member 2)
- PRRC2C (proline rich coiled-coil 2C)
- RPS13 (ribosomal protein S13)
- HSPB1 (heat shock protein family B (small) member 1)
- TM4SF1 (transmembrane 4 L six family member 1)
- CD2AP (CD2 associated protein)
- ITCH (itchy E3 ubiquitin protein ligase)
- RPS21 (ribosomal protein S21)
- RNF145 (ring finger protein 145)
- ACBD3 (acyl-CoA binding domain containing 3)
- F3 (coagulation factor III, tissue factor)
- CCND1 (cyclin D1)
- RPS8 (ribosomal protein S8)
- STRN3 (striatin 3)
- YY1 (YY1 transcription factor)
- LMO7 (LIM domain 7)
- PKM (pyruvate kinase M1/2)
- ENO2 (enolase 2)
- KMT2E (lysine methyltransferase 2E (inactive))
- RRBP1 (ribosome binding protein 1)
- PGK1 (phosphoglycerate kinase 1)
- SETD5 (SET domain containing 5)
- KDM5B (lysine demethylase 5B)
- RPL32 (ribosomal protein L32)
- RPL19 (ribosomal protein L19)
- EFNA5 (ephrin A5)
- UBC (ubiquitin C)
- SACK1A (scaffolding CK1 anchoring protein A)
- FBXO32 (F-box protein 32)
- UQCRB (ubiquinol-cytochrome c reductase binding protein)
- KMT2C (lysine methyltransferase 2C)
- LAMB3 (laminin subunit beta 3)
- SREK1 (splicing regulatory glutamic acid and lysine rich protein 1)
- SLC38A1 (solute carrier family 38 member 1)
- P4HB (prolyl 4-hydroxylase subunit beta)
- RPS14 (ribosomal protein S14)
- HMGA1 (high mobility group AT-hook 1)
- RPL9 (ribosomal protein L9)
- ADAR (adenosine deaminase RNA specific)
- RBM39 (RNA binding motif protein 39)
- RPL31 (ribosomal protein L31)
- RPL28 (ribosomal protein L28)
- RBPJ (recombination signal binding protein for immunoglobulin kappa J region)
- RPS27 (ribosomal protein S27)
